Organism: Homo sapiens
Source: Harmonizome dataset Carcinogenome Chemical Perturbation Carcinogenicity Signatures
Set type: small molecule perturbation
Association: gene-small molecule perturbation associations by differential expression of gene following small molecule perturbation
Measurement: gene expression by L1000 assay

Increased expression (265):
MTHFD2, GLRX, GFPT1, AARS1, PCK2, UGDH, NUCB2, TRIB3, GARS1, ATF4, VSIG2, ASNS, CHAC1, HYOU1, CXCL2, LOC128125814, XPOT, PYCR1, SLC1A4, WIF1, NLRP4, CCNA1, POLD4, PSAT1, SHMT2,
PHGDH, KCTD5, ABHD4, IL1B, AGR2, SLC3A2, SLC7A11, CHIC2, CTSL, CARS1, GRB10, EHHADH, PRAF2, P4HA2, DNAJB2, IFRD1, ARHGEF2, EIF4EBP1, DDX10, SLC35A3, TXNRD1, HMGCL, TRIM13, MANF, TES,
ECH1, PDGFA, CRELD2, HMOX1, WFS1, ST6GALNAC2, SARS1, CTBS, ARCN1, FYN, HSPA5, YARS1, ALAS1, AXIN1, HERPUD1, GARRE1, SQSTM1, DECR1, MNAT1, IGFBP1, RTCA, P3H1, NLRX1, GTPBP2, EDEM1,
QSOX1, SERPINE1, MORC4, RPN1, DNAJB9, INHBE, CXCL3, SLC35B1, CEBPG, SLC2A10, WARS1, AMZ2, BDNF, IBTK, P3H2, USO1, MARS1, MYO18A, CABYR, HBA1, COPB1, TERF2IP, ACTMAP, MID1IP1, STC2,
GAA, RPS6KA2, PDIA4, SNX6, FGFR4, NIT1, CHMP4B, NDEL1, PTPRE, CETN3, LCMT1, LARP6, CRAT, CDPF1, PHF21A, CMAS, SYNGAP1, LETMD1, METTL25B, G0S2, ECM1, OARD1, SCFD1, KCTD13, CALU,
TTC17, GMPPA, EGR1, WIPI1, TARS1, MOK, GNE, CASK, RBCK1, DDAH1, NDE1, SUV39H1, CANT1, PROCR, ITGA5, DRAP1, CCDC90B, KCMF1, CDK2AP2, IFT88, SEC24C, CSGALNACT2, ELF5, CAMTA2, PLCD1,
MAP4, SIL1, UPP1, MTIF2, STX5, R3HDM2, NGLY1, NMRK1, PIGP, STXBP1, CAPRIN2, NOTCH2NLB, MSH5, SPANXB1, MKRN1, CRELD1, HSP90B1, TGIF1, CDK5RAP3, FAM114A1, IFI6, PDIA6, BET1, DDIT4, RPH3AL,
COCH, LPGAT1, NPIPB5, SLC1A5, ATOSB, MICAL1, SLC6A1, AP1G1, SLC16A4, RAB11FIP5, RCN3, GSTZ1, SLC67A1, FHL2, PHKA1, NPAS2, HDLBP, HBEGF, NFE2L1, PTGS2, ANKRD11, RNF103, PGM3, STAMBP, PIGV,
MFGE8, GID4, LOC102724560, HAX1, CALCOCO2, PYGB, CCNG2, HERC6, HS1BP3, FXR2, IFT20, SEC61G, HOXC10, IMPA1, MAP1S, LYRM1, GDI1, TBCB, NRDC, RCN1, EPN2, ASS1, PLIN2, FAH, ARHGAP29,
RRAS, ACADVL, MAOB, MAP2K5, NARS1, SLC37A4, GNA15, PENK, IARS1, CDK7, SRP54, H1-0, ETHE1, SARAF, UBE2L6, PIPOX, IER3, KDELR3, OLAH, KIFBP, TRIP12, ADGRG2, TXLNA, S100P, GCC1,
FKBP11, EFEMP2, RAB5B, ZRSR2, COPZ2, MUC2, GALE, ZFAND1, DHRS4, AKTIP, MYDGF, ULBP2, SERPINB6, SRGN, NUPR1

Decreased expression (289):
HOXA5, S100A4, HACD3, INSIG1, STMN1, TMEM50A, MCM3, SH3D19, COG2, BID, HAT1, NSDHL, CDK4, UQCR10, TUBB6, SLC2A6, DNMT1, HSPB1, PRR15L, ZNF274, OAT, SRSF2, HMGCS1, HOXA4, PAFAH1B3,
ZDHHC6, AKT1, SRSF3, URB2, MYBL2, CPNE3, LCMT2, FEN1, MRTO4, CDC45, RFC2, WDR77, MCMBP, GRWD1, MSMO1, RBMS1, S100A8, ANXA2, COX16, GTF3C4, NUP160, TMEM109, PMM2, AMDHD2, CA9,
MEIS1, PRKCD, NUP62, BZW2, PGC, RRP1B, COA7, CDK20, VPS26C, MCM6, TIMM10B, GTF3C5, DSG2, DYNLT3, MREG, RFC3, MRPS7, TCEA2, SZRD1, CRYZ, LRIG1, LGALS14, NLRP2B, SNRNP25, TOE1,
DHX9, CD320, PPP4R3B, ADI1, ANKRD10, DDX19A, HMGCR, SREBF1, PSMB3, CYCS, NOP16, GTF3C2, GINS3, GGA2, MRPL44, UMPS, ILK, DHX29, SYPL1, POLR2L, PRPF31, CCDC86, PGAM4, DHFR, MCM4,
DFFB, ATP5MC3, FAT2, ITGAE, DAG1, MFN2, ANP32A, POLE3, KRT14, NUP85, TFAM, BRCC3, GTF2A2, CIAPIN1, BIRC5, RFC5, NELFCD, PFDN1, TMEM14A, PMPCA, LIPF, UBR7, ARFIP2, SRRM1, TMEM51,
NUSAP1, DCK, FKBP5, LOC128966601, PGRMC1, ZNF207, LYRM2, METTL16, ELOVL6, PPP1R17, BAG3, CCDC47, DNAJC15, DNAJC8, PRPF4, TCERG1, SOAT2, PRKAR2B, MCM10, SRSF10, PSRC1, EIF2B1, INTS9, PSME3, SRRT,
FASTKD5, MYO19, SCD, GINS2, QTRT2, GDE1, THRAP3, PYDC1, ADAM15, B4GALT5, AKT2, DNAJB1, UPF1, BAG1, ASF1B, XRCC5, ZBTB24, POLR3K, HS3ST2, RIC8A, LMBR1, PCNA, NDUFS3, LAPTM4B, RRM1,
TIMM9, SESN1, CCNC, APH1A, POLR2K, HNRNPAB, NPDC1, SLC5A6, SETMAR, DHCR7, CYB5B, IREB2, SMARCC1, YIPF5, RALGDS, ASTE1, TMEM43, TFDP1, TIMM8A, DBR1, TCTA, JPT2, MTOR, STOML2, NDUFA8,
TIMELESS, GEMIN4, ATP5PB, SLC2A9, STARD7, AP5M1, HDAC3, CLEC16A, SNRNP40, ANAPC15, TMEM165, FUS, WWC1, EXOSC4, SYNE2, CENPM, CLUH, G3BP1, POP5, SS18L2, CDC40, GGA3, CCND3, CWF19L1, HTD2,
GSTP1, KCNA3, LPCAT3, PARP1, PRPF19, MRPL11, SKP1, POLR2H, KCNK5, FGFBP1, HDAC2, SRSF7, CISD1, PBX3, DDX39A, EYA4, DKC1, DHCR24, CHAF1A, HSBP1, ATP4A, TTC27, EHMT1, MED31, HOXA7,
KDM1A, MARCKS, KBTBD4, MSL1, GTPBP8, P2RY2, NUFIP1, NAP1L4, CUL1, BICD2, NUBP2, MRPL12, U2AF2, TNFAIP2, FBXO34, MRPS34, ELAVL2, DCTPP1, MS4A6A, CPPED1, TNFSF10, MRPS27, ATP1A4, MVD, NT5DC2,
SYK, SPRR1B, MCM7, TKT, RPIA, POLA2, MAFB, FCER2, HNRNPA0, RRP15, POLR1G, TOPORS, MOCS3, ST14

Set: CRCGN017_MCF10A.TP53.M_24H:E14
emodin 16.83 um perturbation at 24 h in MCF10A.TP53.M (Carcinogenome)
